Gene list: BRD-K72060903
Species: Homo sapiens
Database: Harmonizome dataset LINCS L1000 CMAP Chemical Perturbation Consensus Signatures
Set type: small molecule perturbation
Association: gene-small molecule associations by differential expression of gene following small molecule perturbation
Measurement: gene expression by L1000 assay

Increased expression (210):
LINC01278, CD74, DDX17, CELSR1, SLC12A6, KDM3B, FLOT1, HUWE1, ARHGAP1, ATF7IP, PTPRT, RREB1, MCCC2, MID2, C2CD3, RBM6, C22orf46P, SLC16A2, RAP1GDS1, HBS1L, JCHAIN, KAT7, PHC1, PRPF8, HLA-DRA,
TRPM3, ZC3H4, AXL, ALDH3B2, PGAP4, PTGES3, CYP26A1, FAF2, UBE2G1, MGAM, PTPN7, PAAF1, LCP2, MED12, FAM174B, TADA2A, CPSF7, SCRN1, SLC2A10, HSPB1, PTPN9, ERMAP, CRTC3, WNT5B, ITGB1,
P2RX7, THSD4, DPYS, KCNJ2, GPSM3, CYP2B6, SPG21, IFITM2, DYSF, ALG8, PCSK2, TAPBP, LARP1, QRICH1, BHMT, TLN1, MDC1, MYOF, AQR, KLF8, MMP27, ZNF544, SEMA3F, FAM234B, IQGAP1,
PTPN13, PCNX1, CUL4A, APOL6, CBX5, ZFP2, ZNF208, SLC22A11, KRT6A, TSC1, CDC42SE1, MSN, OR7C1, SLC17A3, FSTL1, RSF1, SYN3, NCOR1, GDF3, PARP6, HNRNPU, PPME1, FHOD3, SLC22A4, MYRIP,
AHNAK, MAP3K20, SCN8A, PIP, TULP4, TESMIN, SMARCAL1, PTEN, HECW1, PTPRK, KRT76, TRMT112, NSD1, DOCK2, PLAAT4, NOL9, HCLS1, PABPC1, S100A7, CPLANE1, IRAK3, HNRNPH1, CD207, HLA-DRB1, NPY6RP,
APOC1, PATZ1, TNS3, GJB4, KCNA3, LTBP2, KL, AEBP1, MUC7, DOCK10, FCAR, ZMYND8, CARD8, GRK4, TDRD12, MRM3, LAG3, CDC42BPA, PMPCA, TPP1, AARS1, ACVR2B-AS1, SH3TC2, UBR4, MAN2B2,
MDN1, RAB38, PCDHB1, HTRA1, MTAP, FAM193B, QDPR, ADAR, MAGEA4, LINC01963, SPTLC3, CD53, PKD1P1, WWC3, SUPT20H, KMO, PCBP2, KCNV2, CES3, STARD5, SETD4, MLEC, CASQ2, POMT1, GLOD4,
MARS1, ARHGAP24, PHKA1, TRIP12, KRT6B, CD27, SPRR1B, CST2, PPP1R13L, MAGIX, LAMB2, BTF3, TYK2, GALNT14, RIPOR2, S100A11, GDF11, ZNF93, TTPA, IFITM3, PLXDC1, AKR1B1, LAS1L, KANK2, POSTN,
RASGRP3, TRPM1, REPS2, SBNO1, NXPE4, TPTE, ZNF280B, MAL, RGR, ZNF750

Decreased expression (207):
ZNF768 TWF2 DLST PLLP CLASRP PUS3 PCDH9 MTF2 GOLGA7 FAM131A HNF4A PLCH2 KAT6A ATP6V0B PSMD13 REM1 CYTH3 CLSTN3 KLHL27 G0S2 MAP1LC3C PPP4C DPT BUD23 MOSPD3
SNAPC1 FKBP14 METRN PNPLA3 IGSF9B TNKS2 PHKG2 CLDN5 ATF5 RAD9A TRAF4 PPP1R2 GNA11 SLC15A1 PPFIA3 FNTA RAMP1 CIDEC ARPC5L CX3CL1 PAPPA SLC39A1 AKIRIN1 KLHL7 RAP2A
CIRBP LSM5 MAPKBP1 CHRNA10 PCDHB13 PDZD7 LMTK1 PEPD CMC2 TIPARP CCDC85B ARHGAP4 TPPP AGAP2 SNX4 OR3A3 MAFK ARF5 LSM7 HSD11B1 SLC10A3 RPS15A AAGAB TFF2 EIF4A1
UBE2S DAPK3 ASIC4 BTN2A3P IHH WASL DYRK1B GPD1 RBMX2 RMDN1 PKLR ADGRB1 PSMA6 UEVLD BEGAIN PBK DNASE1L2 RALA CCNH KLF3-AS1 TMEM106B LSM8 RNF170 TM4SF20 SFXN3
FZR1 TIPRL IFT25 GPR37L1 STX12 U2AF1 STK17A NOS2 DSPP TLX2 C2orf72 IL3RA NRBF2 CSPG5 SCRG1 CSF3 SDC2 TRIM15 CCNL2 SRSF5 NOVA2 IFT20 LAMC2 TCN1 MTHFD2
MUC13 PTS SFT2D2 DUSP9 LEMD3 CORT NPM3 EMD CUZD1 GIT1 OAZ2 DECR1 ACADS TMEM70 CPTP VPS4B BCORL1 TFF1 NDUFB8 EGR3 LIPE PCDHGA9 HOXD11 ESF1 P2RX3
RPS6KB2 INS CMKLR1 PRKAG1 KIFC1 MMP14 TP53TG5 NPY5R TONSL DNTT APOA4 PNP GMCL1 KCNF1 PICK1 PIP5K1A DMTF1 RGS6 FUS RETSAT IL22 TRAPPC4 GMFB SDF2 ADCK2
IQCC MAD2L1BP SNX11 ISOC2 HOXC5 PCDHB6 EML2 ARL2BP ZSCAN2 LRRC20 MAP6D1 ZW10 S100G PRKCB DNASE1 PHTF2 DGAT1 HNF1A GCHFR PDPK1 SEMA6D SLC30A1 SEC61A1 SPAG16 UTP14A
SDF4 SPATA2L GDPD2 MAVS BLTP2 MAPK8IP3 ZNF205
